Organism: Homo sapiens
Source: Harmonizome dataset LINCS L1000 CMAP Chemical Perturbation Consensus Signatures
Set type: small molecule perturbation
Association: gene-small molecule associations by differential expression of gene following small molecule perturbation
Measurement: gene expression by L1000 assay

Increased expression (296):
PPP1R13B, LPAR2, P4HTM, SNAP25, RAB4A, TJP2, AURKC, ZC2HC1C, LRP3, PLEKHJ1, PTGIR, RPLP1, MLF1, ERBB4, PLAAT1, NSG2, SLC12A8, HAT1, SPA17, RPRM, IL13RA1, CA10, CKMT2, ELOVL5, NISCH,
PKNOX2, NIPAL3, NUP62CL, BEX3, SNAP91, TOMM20, ID4, PLLP, ZBTB18, SYN1, HDHD3, RAD51C, KCNQ1DN, NALF1, BDKRB1, RFNG, FMO2, PRLR, HACD1, GLRX5, PIM1, FNTA, TG, NTS, SHQ1,
NECTIN3, CCR7, MAP6D1, GPR37L1, HDGFL3, EPCAM, PACS2, MYRF, NEO1, APOBEC2, RNASET2, FOXJ1, THAP10, RBM34, NSUN5, OR7A5, IL6ST, CELSR3, DERA, DRC9, SUSD5, ZNF783, BUB1, FAM163A, RNF43,
ZMYND10, SGCG, KAZN, MLH1, MARCKSL1, CALB2, CST2, GFOD3P, B9D2, RYR1, GALNT2, FUT9, TBKBP1, PLPPR1, VAV3, ZNF204P, ENTREP1, HPCAL4, TMEM185B, LAPTM4B, MPP1, CTSV, NCKIPSD, NDP, GNPAT,
RPL4, RPL39L, LRRC36, WASF3, PLCL1, ACAD10, PLEKHB1, SLC7A10, CHGB, EIF3H, OMG, ACSL6, RNF44, LIM2, SMR3B, PYGM, TMEM35A, PELI2, APLNR, RPL14, BRD1, BEST1, TCTN1, SNAI1, SFRP1,
POMT1, TSNAX, IFT140, STYXL1, TFPI2, TESMIN, NXF3, RPS24, PRPF4, GPR17, SIGLEC15, CXCL12, KHSRP, FOXA2, ASPHD1, TCTA, DAPK2, NOX1, AUTS2, ARHGAP6, OVGP1, FAM234B, ZDHHC6, NME5, RAB31,
MMP19, SOX9, SLC6A6, MTR, GORASP1, DMRT1, SPINT2, DNAI2, CAV3, SPP1, CST4, RPL21, UCN, FBXL2, RAPGEF3, DEPDC1, HS3ST3A1, QRICH1, ANGPTL2, AP3B2, MOG, EMC1, CFAP69, AQP5, GRHL2,
LRRC61, TKTL1, SOX17, HOXC13, IMPDH2, VAMP2, BTBD1, KCNJ10, GPX4, LRRTM4, MEFV, MIIP, ZPBP, TREM1, MYT1, CYBRD1, FXR1, ESRRG, VRK3, GBX1, AKAP1, MACROH2A2, PLIN2, RIBC2, HCRT,
COQ8A, SLC22A4, SPCS1, MARK3, PLCD1, RANBP17, MTA1, AK1, PPM1E, OPRD1, CRYGA, KDM4A, KARS1, EIF3E, RXRB, IL17RB, RFTN1, STMN2, GREB1L, MYOZ3, PGM3, CAPN3, SLC18A3, RPL31, XRCC3,
LRRC49, ZFP37, EPB41L4B, PSEN2, RPLP0, DZIP3, CA3, KCND1, AMOTL2, CHD7, BUB3, SOD3, PGK2, PCMTD2, PPFIA4, TMEM231, MT2A, G3BP2, VTCN1, MAMLD1, ZNF239, DNAJC4, CST1, HSPA12A, SAT1,
RPS25, NFE2L2, TRIP13, EFEMP1, GMIP, USP48, CTNNBIP1, DKK1, SLC9A5, FKRP, NEFH, DNALI1, ZSCAN18, POLR1D, TOP2B, PDCD4, SNX1, TNFRSF10B, UTP18, HBE1, RLN2, PEG3, SGSH, PTGS1, CUX2,
NMNAT2, MMD, LINC02249, TMEM147-AS1, OVOL2, GABRB2, ELAVL4, MYLK3, KLK11, S1PR4, TTK, IFT27, TRIM17, GASK1B, THBD, MTARC2, TCTN2, AGAP2, TJP3, ATP2A1, LRRN3

Decreased expression (237):
CAST, NUSAP1, CDC25B, ERAP1, JMJD6, TRAPPC3, CRK, BRWD1, NCK1, HSD17B11, SERPINB4, PRKCH, GNRH1, STAG1, KCNJ4, RRM2, U2AF1, IL18, AKAP5, ANKRD36, SYTL2, AKR1B10, CTSW, PLXDC1, SSX2IP,
SCIN, BACE2, TMPRSS11D, P2RY1, TIAM1, SDC1, SLC6A14, CACNA1H, SERPINB3, BAD, CASP7, COXFA4L2, ATP2A3, IVL, PITPNA, TBC1D2B, REPS1, BIN2, ZWINT, NDUFAF7, MINDY2, SCAI, BHMT2, CRNN, CEACAM7,
MEOX2, CLDN7, STYK1, CYP3A5, RGS3, MYO1C, WWP1, WDR33, NUDCD3, GVINP1, MACF1, LNPEP, POU2AF1, COASY, FZD8, LY6D, GATB, KANK2, MSL3, TTC9, SLC35A3, MEOX1, PLCG2, PPIP5K2, KRT1,
TPI1, LRRC32, SLC27A3, MGAM, CMPK1, PGM5, TRIB2, GAREM1, ABHD18, PI3, TMEM45A, MRM3, ZNF557, EHD4, DNMT3A, LAMA4, TMPRSS15, TMPRSS11E, EFNA3, DHDDS, MTAP, SOD1, CDKL1, GTF2A1, ADCYAP1R1,
GTF2F2, PDIA3, TYMS, MAP7D3, ENDOU, CCL13, KLHL2, CCL11, SH3GL1, ARPP21, SPHK2, ABCA12, PEF1, PLEKHF1, NOS2, OXCT1, NTAN1, CD209, RTF1, PSMB2, ARNT, NCAM1, ARAP2, UGT2B4, HTR3A,
KLK12, CBR3, RAB28, FSTL4, CYP2C9, CLOCK, CMAHP, SUV39H2, NOS1, SULT1E1, GRB7, PHF21A, SPRR1A, GFRA1, SUB1, SLC15A1, OR7C1, SLCO1B1, PRMT2, SERPINB5, DNAJC7, CYP2C8, MCL1, FRMD4A, CSF2,
C4BPA, GPR31, HLA-E, CHD1, CCL5, TRPC2, TPSG1, SPINT1, MAST2, NCBP3, ASAP2, UQCRQ, BLZF1, ITPKA, GALK2, ZNF460, EBF2, CCT2, TPD52, ZNF263, ALOX12B, LAMB3, GIGYF2, C1orf56, ALDH3B2,
TNC, GNMT, AP1AR, PKD2L2, BTN3A2, TDRD3, HLA-DOB, SKIC3, TNFRSF17, MRPS18C, PFKL, MEX3C, FKBP2, IVNS1ABP, H2BC17, RBBP5, P2RY6, FBXL18, PFDN6, CASP3, GDNF, EIF3I, ERICH1, GPR50, CHRD,
NFATC4, KLF6, OLFML2B, FSCN2, LIPC, SH2B2, HCLS1, PAPPA2, DAP, EPB41, INPP4A, NRCAM, ABLIM3, CHRNA1, CIAO1, ZFHX4, FEM1C, EMSY, UGT2B15, SOS1, RC3H2, TRAF5, RAB5IF, PICALM, GAS2,
NKAPD1, SEPTIN11, RHCG, RAB11FIP2, TACC1, NUDT13, S100P, CLIC2, PDZK1IP1, ZHX3, RBM48, NCOR1

Gene list: pralidoxim
